# CREBRF

Organism: Homo sapiens
Source: CM4AI KOLF21J CRISPRi Gene Perturbation Atlas, Harmonizome

Up-regulated genes (243):
A2M, ACSM5, ADAT3, ADIRF, ADTRP, AIMP2, AKNAD1, ALOX15B, ALPG, AQP3, ARR3, ASAP2, ASPNAT, ATOH7, AZIN1, BDKRB1, BRAP, BTG4, C1orf105, C20orf204, C3, CBX8, CCDC177, CCDC187, CCDC42,
CCDC9B, CCL25, CCL27, CCN5, CCNB3, CCR6, CD8B2, CDK20, CETP, CHRNA10, CHTOP, CIITA, CIMIP4, CLEC18B, CLEC19A, CNNM3, CNTNAP4, CPHXL, CPZ, CRYBA1, CSPG4, CTXND2, CXCR5, CYP26B1, DDT,
DEFB134, DELE1, DGAT2, DHH, DIO3, DMC1, DMTN, DNAJB6, EHBP1L1, EOLA1, EPPIN, EQTN, ERCC5, ERI2, ESD, ESYT3, F2, F7, FAM135B, FERMT3, FNDC8, FOXA2, FOXA3, FRMPD1, FRMPD2,
GATA4, GDA, GJD3, GLIPR1L2, GPR119, GPR171, GPR75, GSDMC, H4C12, HAS1, HAVCR1, HBA2, HCRT, HCRTR1, HEMK2, HKDC1, HMGCLL1, HSD11B1, HSPE1, HTRA2, IFI16, IL17D, IL22RA1, IL2RB, IL2RG,
IL5, IRF4, ITGB3, ITGBL1, KCNA5, KCNA6, KCNQ5, KCNT1, KIAA0513, KIF12, KLHL6, KLK7, LIPH, LIPI, LOC124902436, LRG1, LRRC73, LRRC74B, LST1, MEIG1, MESP1, MGAT4B, MMP21, MOG, MSRB2,
MT1HL1, MT1M, MTFR2, MUC16, MUC6, MUSK, MYF5, MYH6, MYO1A, MYOCOS, MYSM1, NAV1, NCAN, NECTIN4, NOG, NOS2, NPAS4, NPFFR1, NPR3, NTN5, NYAP2, OR1B1, OR2A14, OSGIN1, OTUB1,
OVCH1, OXT, OXTR, PAG1, PAX3, PCDHA5, PCDHGA12, PDCD1LG2, PDE1B, PLAAT4, PNPLA1, POC1A, PODNL1, POLM, PPBP, PPP1R27, PRDM1, PRELID3A, PROZ, PRPH, PTPN5, PXDC1, PXMP4, RABGGTA, RAD51,
RASAL3, RASGRP3, RASSF10, RASSF6, RFPL2, RGR, RHOJ, RNF17, ROBO4, RPL36A, RPS16, SAMD5, SBSN, SCGB1A1, SEL1L3, SFPQ, SHCBP1L, SLC15A5, SLC17A6, SLC22A7, SLC25A45, SLC28A2, SLC2A1, SLC39A3, SLC39A4,
SLC9A3, SMIM22, SPATA22, SPATA31F1, SPI1, SPINK14, SPINK6, SPMIP11, SRSF9, SSBP4, SSTR3, STAB1, STARD6, SULT1A3, SYT15, TAS2R19, TAS2R30, TBX10, TCF23, TEX19, TEX35, TEX48, TLDC2, TM4SF18, TMEM215,
TNFRSF13B, TNNT2, TPM1, TPMT, TPPP2, TRIM7, UBXN10, UPK1A, VNN2, VSTM1, WNK4, WT1, XK, ZFP57, ZNF541, ZNF804A, ZNF831, ZPLD1
